# Mocetinostat

Organism: Homo sapiens
Source: Enrichr library LINCS L1000 Chem Pert Consensus Sigs
Set type: genes differentially expressed after treatment with a drug or compound
Resource: https://maayanlab.cloud/sigcom-lincs/#/Download

Up-regulated or higher (249):
ETS2, CARD10, CSRP1, CCN2, SMCO4, IER3, IGF2BP3, GATA6, NIPSNAP1, MYOF, RGS10, GEM, ALDH1A3, PYCR1, GOLM1, PTN, BASP1, ADRB2, GLRX, LAMC1, NT5E, KCNN4, CAV1, CAV2, HPCAL1,
SCD, MYC, GNPTAB, BLVRA, RAB31, PTPRM, ID3, CEMIP2, KLF2, SERPINB9, CDC42EP3, STXBP1, HMOX1, TCF7L2, PALLD, CD93, COL1A1, CPS1, LGALS1, OLFML2A, F2RL1, CD55, GDF15, PRG2, LEPR,
SERPINE1, DPYSL2, GRB10, KRT81, AKR1B1, PNMA2, MID1, PHLDA2, PDLIM1, CD52, GALNT12, F12, PYGL, DES, LOXL2, PRKACB, CD9, KRT18, MFAP2, TAGLN2, MSX1, IFI6, WWTR1, RGS2, MMD,
MYO1B, CEMIP, AHR, IRS2, LTA4H, TFPI, ANXA1, CRISPLD2, ADORA2B, FERMT2, MYO10, LIMCH1, CXCL1, NDFIP1, SINHCAF, CHRDL1, RPS6KA2, ITGA5, FXYD5, LOXL1, FNBP1L, AQP3, CXCL8, CDKN1A, PLA2G2A,
RNF144A, TSC22D1, FXYD6, SPARC, DDIT4, RHOB, PLAT, CHST15, AKR1C3, KLF10, DUSP6, COL6A3, PRKCA, ELK3, POPDC3, STEAP1, SPINT2, TRIB2, ISG15, ARHGEF3, MATN2, TNNT1, NNMT, AXL, GNG11,
TGM2, PLS1, NEDD9, PTGIS, PHLDA1, SLC2A3, PFKFB3, LMCD1, IL6, GNG4, ACTG2, RPS6KA1, MYH11, TGFBI, SFRP4, GPRC5A, FABP4, TSPAN13, IFI16, ACSL1, FHL1, MAOA, S100A10, CYP1B1, NFIL3,
ALOX5AP, ENC1, IGFBP1, ATP1B1, ID1, TIAM1, TNNC1, OPN3, RCN1, HERPUD1, EEF1A2, ITGA6, NDRG1, TNC, PLAU, PMP22, NMU, IL32, PLAC8, TLE1, SORBS1, STOM, LGR5, LEF1, CSRP2,
LIPA, TM4SF1, LAMB1, ALCAM, TIPARP, SLC1A1, SORBS2, COBL, RBP1, LAPTM4B, FGFR1, MLPH, ABLIM1, SAT1, L1CAM, FSD1, ADGRE5, IGFBP6, TGFA, LGALS3BP, RAP1GAP, WFDC2, AKAP12, CCL20, FZD6,
ENO2, FBLN1, NR4A1, ACOT9, SVIL, RIMS3, JAG1, FYN, CREG1, TNFAIP3, AREG, HSPB1, NDRG3, PMAIP1, RCAN1, CXCR4, IGF1, SRPX, MLF1, MCAM, ZFP36L1, GPD1L, FSTL1, LBH, FHL2,
C3, PDLIM3, SERPINE2, EPS8, NELL2, EMP1, PHGDH, PDGFC, PKIG, PDGFRA, SLC39A8, IGFBP3, SYBU, LIF, CHP1, FABP5, ADM, RAB29, G0S2, DHRS7, RGCC, EPB41L2, SIK1, CTSL

Down-regulated or lower (244):
ABAT, ABCF3, ADI1, ADIPOR1, ADRM1, AKAP8, ALDOA, AMDHD2, ANAPC2, ARFGAP2, ARFGEF1, ARFGEF2, ARHGAP1, ASB8, ATF5, ATP5ME, ATP5MF, ATP6V1D, AURKAIP1, AUTS2, BBOX1, BBS1, BHMT2, BPGM, BRCA1,
BRD4, BRD8, BRMS1, BTG2, CALML3, CARM1, CCDC170, CCDC28A, CCL8, CCND2, CDC25A, CDC34, CDK7, CDKN2C, CENPT, CES2, CETN2, CFB, CHMP4A, CHPF2, CITED2, CLPX, CLU, COASY, COMMD4,
COPE, COQ4, CSF2RB, CSNK2B, CTSA, CTSO, CXCL10, CXCL11, CXCL9, DCAF15, DDX3Y, DLK1, DPP3, DPP8, DRAP1, EBNA1BP2, ECHS1, EIF1AY, EMC3, EMC6, ERBB4, ERI2, EVA1B, FAM193A, FARP1,
FAU, FBN2, FBXO9, FGFR3, GATM, GCDH, GHITM, GLUL, GOLGA8A, GOLGB1, GPR88, GRN, GUK1, GYS1, HARS2, HAT1, HDGF, HECTD3, HEXA, HLA-DQA1, HSD17B1, HSD17B10, IFRD2, INSR, IRX5,
ISCU, IVD, JADE2, KCNJ2, KDM5D, KIAA0753, KLHDC2, KMT2B, KRT13, KRT5, KRT6A, LANCL2, LAP3, LIG1, LRPAP1, LRRC41, LTF, LYRM2, MAEA, MAGEA3, MAN2B1, MAN2C1, MAU2, MCOLN1, MEA1,
MERTK, MLF2, MOK, MRPL11, MSRB1, MXD4, MYCBP, MYCL, MYL6, NAGPA, NAPA, NDUFA10, NDUFV1, NEUROD1, NPTX1, NUP214, OBSL1, PABPC4, PBLD, PBX2, PDCD6, PDZK1, PEX11B, PFDN5, PHIP,
PHKG2, PIGG, PIN1, PITX1, PLAGL1, PLCL1, POLR2E, POLR2L, POP4, POP5, POSTN, PPIF, PRDX2, PRPF8, PSMB1, PSMB6, PSME2, PTOV1, PUF60, PYCARD, RAB1B, RABEP2, RASA4, RBM47, RER1,
RETREG2, RNF40, RPS4Y1, RPS6KB2, S100A8, SELENOP, SETBP1, SF3B5, SHCBP1, SKP1, SLC25A1, SLC35A2, SLC35B1, SLC35D1, SLC35E1, SLC61A1, SLC6A8, SPAG7, SPCS1, SPRR1B, SPSB3, STUB1, SUPT4H1, SUV39H1, TAF10,
TAPBP, TARBP2, TAX1BP1, TAX1BP3, TFF1, TIMM17B, TKTL1, TMEM134, TMEM147, TMEM208, TMEM258, TNFSF13, TOGARAM1, TOMM40, TOX4, TP53, TRAPPC2L, TSPYL5, UBA5, UBL5, UQCRQ, UROD, VPS35, WDR45, WDR73,
WDR91, ZBED1, ZDHHC11, ZNF107, ZNF117, ZNF136, ZNF273, ZNF304, ZNF350, ZNF43, ZNF432, ZNF500, ZNF512B, ZNF586, ZNF83, ZNF91, ZNF93, ZSWIM8, ZZEF1
